Organism: Rattus norvegicus
Source: Enrichr library DrugMatrix
Set type: genes differentially expressed in rat or human cells and tissues after a compound
Resource: https://ntp.niehs.nih.gov/drugmatrix/

Up-regulated or higher (373):
Aadat, Acaa2, Acadl, Acsl3, Acy1, Auh, Ahcy, Akap4, Aldh3a2, Ankrd13c, Anxa1, Apoo, Arf5, Arl6ip5, As3mt, Atp1b1, Atp5f1a, Atp5f1c, Atp5mc1, Atp5mc2, Atp5mf, Atp5pb, Atp6v1f, Babam2, Bbs2,
Bcl7c, Bdh2, Bex3, Bola1, Bola3, Brk1, Brox, Btf3, Bzw1, C1h11orf58, C5h1orf174, Ca2, Calb1, Calm2, Calml4, Cand1, Cct2, Cdc50a, Cdo1, Cela1, Ces1c, Cfap20, Cfl1, Cgref1, Chchd3,
Chordc1, Chpt1, Churc1, Ciao2b, Clcc1, Clic5, Clns1a, Clta, Cltrn, Cmbl, Cnn3, Col6a3, Commd6, Cope, Cops9, Coq3, Cox5a, Cox7b, Cr1l, Crb3, Crym, Csrp1, Cstb, Ctsd, Ctsf,
Ctsl, Cycs, Dao, Dcn, Ddc, Decr1, Defb1, Dnaja2, Dnajc15, Dph3, Dstn, Dus1l, Dusp7, Echdc2, Eci3, Egf, Ehd1, Eif2s1, Eif2s2, Eif3h, Enpep, Ephx2, Etfb, Fahd2a, Fam111a,
Fastkd2, Fbp1, Fbxo22, Fbxw5, Fcgrt, Fmc1, Fmo3, Fth1, Fuca1, Galnt11, Gbe1, Gc, Gchfr, Gclm, Get4, Ggh, Glod5, Glrx3, Gnpnat1, Gpm6a, Grpel1, Gsta3, Gstp1, H2az2, Hdip1,
Herpud1, Hexa, Hif1a, Hmbs, Hmgb1, Hnmt, Hnrnpm, Hsd17b10, Hspa8, Hspbap1, Hspe1, Hypk, Ibsp, Ifngr1, Igbp1, Irak1, Irf7, Itpr3, Kdelr1, Kdelr2, Khk, Klk1b3, Krcc1, L3hypdh, Lactb2,
Lamtor2, Lcp1, Ldhal1, Llph-ps1, LOC100910973, LOC103690178, LOC690109, Lrpprc, Ltap1, Luc7l2, Lypla1, Lyz2, Macroh2a1, Marcks, Mcrip2, Mdh2, Memo1, Mgp, Mgst1, Mif, Mmp14, Mmp2, Mpc1, Mrpl15, Mrpl27,
Mrpl32, Mrpl53, Mrpl9, Mrps23, Mrps33, Mrps35, Mrps7, Mtarc2, Mtmr6, Naxd, Ncbp1, Ndfip1, Ndrg1, Ndufa10l1, Ndufb7, Ndufs2, Ndufs6, Ndufv2, Nek7, Nfe2l2, Nit2, Nlgn2, Nme2, Nnt, Nomo1,
Nop10, Nptn, Nrep, Nt5e, Nubp1, Nudt4, Oas1k, Ostf1, Pacc1, Paics, Park7, Pcbp4, Pcca, Pdcd2, Pdcd6ip, Pex13, Pfdn5, Pgcka1, Pgk1, Pitpnb, Plaat3, Plcg1, Pmpca, Polr2f, Polr2g,
Pon2, Pop5, Popdc2, Ppfibp1, Ppm1f, Ppp1r1a, Prdx1, Psat1, Psma2, Psma4, Psma5, Psma6, Psmb4, Psmc2, Psme1, Psme2, Psph, Ptafr, Ptcd3, Ptpro, Pts, Rab11a, Rab29, Rab5if, Ran,
Rangrf, Rbbp7, Rbis, Rbp1, Retreg1, Rfk, RGD1565157, Rhoc, Rida, Rin2, Rnaset2, Rpl10, Rpl13a, Rpl29, Rpl32, Rpl35a, Rpl39, Rpl6, Rps10, Rps17, Rps20, Rps3a, Rps5, Rps7-ps20, Rps8,
Rpsa, Rsl1d1, Rsrc2, S100a16, Samm50, Sar1b, Scrn2, Sdf4, Sdhd, Selenof, Selenoh, Selenop, Selenow, Sephs2, Sert1, Skic8, Slc13a2, Slc15a1, Slc22a12, Slc25a4, Slc7a12, Slc9a3, Slco1a1, Slco1a8, Snrnp27,
Snrpb, Snrpel1, Sod1, Son, Sparc, Spp1, Spp2, Ssr2, Stard7, Stk10, Stmn1, Stn1, Sub1, Sult1c2a, Tacr1, Taf11, Tagln2, Tbca, Tceal8, Tff3, Tfrc, Tgm2, Tgoln2, Thnsl2, Timm10,
Timm10b, Timm13, Timm23, Tm9sf2, Tmed2, Tmed7, Tmem11, Tmem14c, Tmem150a, Tmem222, Tmem223, Tmem50a, Tnfsf12, Tomm20, Tpd52l2, Tpt1, Trim35, Trir, Trpm7, Tsc22d1, Txn1, Txndc12, Tyrobp, Uba2, Ube2b,
Ube2e2, Ubl3, Ugp2, Umod, Unc93b1, Uqcc2, Uqcrc2, Uqcrh, Urod, Use1, Utp3, Vdac3, Vim, Vps25, Vps29, Vps51, Washc3, Xpo1, Yrdc, Ywhae, Zc3h15-ps3, Zfp36l2, Zfp638

Down-regulated or lower (227):
Acta2 Zbtb7a Rnf10 Vdac2 Inhbe Atp5mc3 Atp6v1a Tpp1 Slc22a18 Tmem147 G6pd Pc Optn Micos10 Comt Fcf1 Psmb2 Igfbp2 Sumo3 Banf1 Rps19 Gsta2 Manba Grhpr Tspan3
Uap1l1 Mesd Hmga2 Grn Brd2 Nudt16l1 Oplah Mrps16 Ddx24 Larp4b Ctsh Pck1 Cbx6 Msrb1 Gars1 C5h1orf50 Hao2 Cxxc5 Lrpap1 Atp9b Mrpl10 Ctbp1 Anpep Maf Slc22a2
Itm2c Clpx Pecr Idh3g Ppp2r1b Cpd Gclc Sdcbp C13h1orf115 Anp32e Gpx3 Pgam1 St3gal6 Pxmp4 Araf Mtch2 Atp6v1c1 Calm3 Adora3 Stip1 Wdr83os Pcna Rere Abhd14b RT1-Da
LOC302085 Tmem176a Slc7a7 Dpp4 Rtl8a Nptxr Ddx6 Sf3b2 Emc6 Ciapin1 Trim28 Rpl23 Tomm22 Igfbp5 Thada Med25 Adss2 Srsf5 Gng13 Tsen34 Eps8 Tns1 Hcfc1r1 Cd74 Cxcl12
Ltbp4 Usp5 Plbd2 Srrm2 Coq2 Akr1a1 Mbd3 Btbd2 Pklr Nit1 Cnpy3 Rps15 Glb1 Ldhb Tubb4b Ube2z Cisd1 Eif4g2 Timm17a Txnip Agxt2 Bsg Gstt3 Ndufaf8 Upb1
Prss8 Plpp3 Ugdh Pmvk Mgat3 Tor1aip1 Slc17a5 Irf2bpl Sptbn1 Zwint Uso1 Acox1 Unc50 Copz1 Pttg1ip Adam15 Dpp7 Wbp2 Tcp1 Mrfap1 Fmo1 Prdx2 Ccdc47 Rhot1 Stat3
Pkig Jade1 Tnfsf13 Bckdhb Acsm2 Acd Abcc4 Pah Cyb5a Os9 Smagp Degs1 Pgap6 Ak3 Sdhb Ndufb11 Kmo Tpcn1 Lamp1 Apoe Cndp1 Atp6ap2 Epcam Glul Palm2akap2
Ldha HIST1H4B Nedd4 Ctdsp1 Slc4a4 Lrp2 Cd63 Dst Prph Crtap Jup Csde1 Alkbh3 Acaa1b Odc1 Alas2 Hbs1l Snx3 Pals1 Adh1c Glmp Usp2 Osgin1 Bkgd G0s2
Folr1 Gda Ppp2ca Pccb RGD1561181 Pnpla2 Tst Retsat Pyroxd2 Oxa1l Rhoa Rraga Cotl1 Kcna2 Bri3 Canx Clp1 S100a1 Xylb Cyp2e1 Coa5 Ndufs7 Slc6a18 Slc25a10 Echs1
Rad23b Tmem50b

Set: Kanamycin-225 mg/kg in Saline-Rat-Kidney-1d
